CPC004 MCF7 6H-ezetimibe-10.0
Homo sapiens, Enrichr library LINCS L1000 Chem Pert

Set type: genes differentially expressed after treatment with a drug or compound
Resource: https://clue.io/

Up-regulated or higher (34):
- ACOX3 (acyl-CoA oxidase 3, pristanoyl)
- ADH5 (alcohol dehydrogenase 5 (class III), chi polypeptide)
- ASRGL1 (asparaginase and isoaspartyl peptidase 1)
- ATP2B1 (ATPase plasma membrane Ca2+ transporting 1)
- BAHCC1 (BAH domain and coiled-coil containing 1)
- C2CD5 (C2 calcium dependent domain containing 5)
- CHML (CHM like Rab escort protein)
- COPZ1 (coat protein complex I subunit zeta 1)
- CYP2W1 (cytochrome P450 family 2 subfamily W member 1)
- DKFZP434A062 (uncharacterized LOC26102)
- DTNA (dystrobrevin alpha)
- ERAL1 (Era like 12S mitochondrial rRNA chaperone 1)
- FBXO9 (F-box protein 9)
- HAVCR1 (hepatitis A virus cellular receptor 1)
- HUNK (hormonally up-regulated Neu-associated kinase)
- HUS1 (HUS1 checkpoint clamp component)
- ID4 (inhibitor of DNA binding 4)
- IPO7 (importin 7)
- ITCH (itchy E3 ubiquitin protein ligase)
- MVB12B (multivesicular body subunit 12B)
- NOTCH1 (notch receptor 1)
- NPAS2 (neuronal PAS domain protein 2)
- NRIP2 (nuclear receptor interacting protein 2)
- NRIP3 (nuclear receptor interacting protein 3)
- OR7A5 (olfactory receptor family 7 subfamily A member 5)
- PGGT1B (protein geranylgeranyltransferase type I subunit beta)
- PKLR (pyruvate kinase L/R)
- PSMD10 (proteasome 26S subunit, non-ATPase 10)
- SLC25A13 (solute carrier family 25 member 13)
- TRIM13 (tripartite motif containing 13)
- TRPM3 (transient receptor potential cation channel subfamily M member 3)
- WNT7A (Wnt family member 7A)
- WSB2 (WD repeat and SOCS box containing 2)
- YRDC (yrdC N6-threonylcarbamoyltransferase domain containing)

Down-regulated or lower (10):
- ABHD2 (abhydrolase domain containing 2, acylglycerol lipase)
- AHNAK (AHNAK nucleoprotein)
- ALDH6A1 (aldehyde dehydrogenase 6 family member A1)
- AQP1 (aquaporin 1 (Colton blood group))
- ATXN7L1 (ataxin 7 like 1)
- BABAM2 (BRISC and BRCA1 A complex member 2)
- DUSP1 (dual specificity phosphatase 1)
- GPATCH8 (G-patch domain containing 8)
- POU5F1P4 (POU class 5 homeobox 1 pseudogene 4)
- PPP1R17 (protein phosphatase 1 regulatory subunit 17)
